Organism: Homo sapiens
Source: Harmonizome dataset LINCS L1000 CMAP Signatures of Differentially Expressed Genes for Small Molecules
Set type: small molecule perturbation
Association: gene-small molecule associations by differential expression of gene following small molecule perturbation
Measurement: gene expression by L1000 assay

Increased expression (46):
1060P11.3 ADD3 ATF3 ATP2A3 BCL11B CAMSAP2 CCND2 CCR7 CD1E CD3D CHI3L1 COL4A3 CTSD CXCL14 DCT DDX21 DEGS1 DLC1 DPYSL2 H2BC12 IL1R2 IL7R ITGA4 JAG1 LEF1
LPL MEIS2 MGLL NREP NRP1 PLCB1 PNMA2 POSTN QPCT RCAN1 RPS6KA1 S100A7 SLC26A2 SLC5A3 SLC7A1 SLC7A5 SPAG1 TGOLN2 TIMP3 VCAN WASF3

Decreased expression (43):
ACTG2 ADH1B ADIRF AGR2 AKR1B10 AQP1 CDC42 CHMP6 COL3A1 CRLF1 DKK1 DUSP6 FIS1 GABRP GALE GATM HLA-DQA1 HMGCS2 HPGD IGF2BP3 IGFBP2 IL17RB KRT18 KRT19 MAOB
MKNK1 MYH11 NIPSNAP1 NOL3 PLA2G2A PTGIS SERPINA1 SERPINA3 SERPINE1 SFRP4 SPINK1 STK26 TAF10 TCEAL4 TMSB15A UCHL1 VDAC1 ZDHHC6

Gene list: BRD-U07805514_saracatinib_PC3_24_h_1.11_um
